Organism: Homo sapiens
Source: Harmonizome dataset LINCS L1000 CMAP CRISPR Knockout Consensus Signatures
Set type: gene perturbation
Association: gene-gene associations by differential expression of gene A following perturbation of gene B
Measurement: gene expression by L1000 assay

Increased expression (250):
ADO, COG7, RARRES1, DKK1, CALB1, PTGER4, BMP4, TGFBR2, LXN, ANXA3, ZBTB10, ALDH1A3, OLFM4, PROM1, GATA6, KRT19, CXCL8, AKAP12, THBS1, EPCAM, MAMLD1, LCN2, PHLDA1, PRKCA, KCTD12,
ALDH1A1, ALCAM, PAN2, SLC12A2, BASP1, NPIPB3, REG1A, PNMA1, TUBB6, GLIPR1, CSTA, CXCL12, S100P, SLC6A14, NAV3, TCN1, EGR2, GREB1, AKT3, PCDH9, VCAN, TIMM22, KLF10, TARP, ZFP36L2,
DACT1, ARID4A, PEG3, CFD, GALNT3, TST, XYLT1, CTSG, SYT1, GABRP, TESC, CHAC1, ARL4A, KCNJ16, PPM1H, RSRP1, CKS2, ZNF652, PSIP1, TGM2, CITED2, CNOT4, TNFAIP2, TXNIP, GALNT12,
PTGIS, CNN1, CXCL5, BAMBI, EFEMP1, CCNA1, IRS2, MRPS16, RAB11FIP1, EFNB2, SGPP1, PTGS2, CDH2, ANXA1, CCDC6, ZEB2, LDB3, NMRK1, LITAF, TMEM260, GOLGA8A, TSPAN8, REG3A, DNM1L, GALC,
NACC2, PIP5K1B, LTBP1, MAL, CAV2, LIPG, RNASET2, LZTS3, XIC, ADGRL2, PHYH, FEZ1, RRAGA, PELI2, PNMA8A, IER5, LRIF1, ASRGL1, ELF5, GDE1, DPYD, DPYSL2, RASSF2, UGCG, PPM1D,
TSPYL4, ACTA2, TSPYL5, RHOBTB1, SORL1, ERAP2, NELL1, CEBPG, PLAT, MT1E, DEFB1, LEPR, TFF1, NCOA3, ASS1, CPVL, CEMIP, MS4A3, CHGB, ADAMTS5, ERMP1, RFK, GATM, LTF, FRMD4B,
NUDT4, CDC42EP3, PRKCQ, DPEP1, AREG, S100A10, C7, MPO, RGS4, CEBPD, FBN1, DNAJC7, MDK, WT1, PTPRN2, PLN, PTPRD, SULF1, CDC42SE1, MAP1LC3B, GNS, CLDN7, CPD, DNAJB9, B3GALNT1,
MEG3, ATP8B4, TRIB2, FCN1, KLHL24, FHL1, LRRN3, LMO2, JMJD1C, NRBF2, BST1, GSN, ASNS, AOC1, RECK, TPK1, NEU1, PTBP3, MMP7, GAPVD1, BMP7, B3GNT2, SFRP1, IGFBP6, AP2B1,
EAPP, CXCL1, ECHDC2, PFDN4, KRT81, CLK4, CDH3, DLST, ERP44, GOLT1B, DNAJC6, OGN, GASK1B, RPS26, SLC16A4, ANXA6, TMEM131L, ASAP1, LSM5, TRIM32, MGP, SLC15A2, NFIB, IFT20, NAP1L1,
ADIRF, SNAPC3, VEZF1, SH3YL1, TUG1, CLDN8, ANK2, TCAF1, TNFAIP3, ARID4B, CCP110, SLC2A10, DENND4C, C2CD2, PTEN, ZNF22, MAP4K4, FAM168A, GUSBP3, ODC1, HEPH, TM6SF1, LRRC37A3, KRT18, SGCE

Decreased expression (250):
CXCL14, DNAJA3, CD320, KRT1, MAP7, RETREG1, HOPX, AQP3, CALML3, A2M, CA12, CALML5, TIMP3, SPRED2, LY6E, CPB1, CLCA2, SLCO4A1, COL6A2, CNPY3, KRT17, MREG, IFI44, SEPTIN10, SKIC2,
RAPSN, ERBB3, HSPB1, DSG1, TNFRSF1A, KRT16, CXCL10, MX1, FLOT1, AKAP8, PCK1, COXFA4L2, IFIT1, SUB1, FARP1, MAN2A1, NNMT, BCHE, LUM, S100A2, FASN, CRLF1, PGGHG, GPC1, TNS3,
GNG12, ZNF750, TMEM45A, L1CAM, CD74, MCCC2, PYGL, KRT14, LYPD3, LY6D, RBPMS, HOXB2, ISG15, CXCL9, SPRR1B, CYB5A, LOXL1, FGFR3, OAS1, FRZB, NUCB1, JCHAIN, INA, ASPN, NVL,
CD40, HLA-C, FGG, MGRN1, IFI44L, SERPINB3, EGLN3, SERPINB5, HEY1, LGALS3BP, CST6, SELENOP, IRF7, TYMP, PON3, RPS4Y1, TMSB15A, SRM, GAL, TCF4, CLEC2B, EGFL7, RGS5, H2AZ2, KRT6A,
ABHD3, IVL, MOXD1, SLC16A6, DSC1, SPRR1A, WDR7, RSAD2, DDX21, SERPINB4, SPINK5, PMM2, AURKB, BAALC, SERPING1, PPP1R3C, LEPROTL1, PSMF1, ELN, ACVR1B, CXCR4, MMP13, MMP2, EIF1AY, TGFB1,
HOMER2, PDE2A, ST6GALNAC5, DCTN6, DSC2, TPSAB1, FBLN2, COL7A1, ACTN4, GOLIM4, SLC29A1, SH3BGRL3, FAM13A, DSP, PKP1, HOXB6, PSD3, ARHGDIB, CD9, MAP3K7CL, BCAP31, CCN3, IFI16, LRRC17, S100A7,
ALDH3A2, SDC1, ANGPTL4, TBC1D9, APLNR, HLA-B, EZR, DLX2, CPS1, HPN, DLX5, FHOD1, ENPP1, TSPAN13, IMPA2, HSPB3, COL3A1, CD99, LDHA, PERP, POLR3G, PMF1, ASPH, DCLK1, FRS2,
KDM5D, HRAS, ADM, AMDHD2, PCOLCE, SH3BGRL, COPS7A, RFTN1, MX2, PDE10A, DCT, RAB8A, CASP10, OS9, OLFML2B, ST3GAL1, ALDH1L1, ZBED1, IFIT3, HAMP, RGL1, TRMT1, SIK1, LORICRIN, GEM,
AKR1B10, IGSF3, CIAO3, POLR2L, KRT13, PMP22, ACD, SCGB1D2, ESR1, ORM1, PGAM1, SDC2, CACNA2D2, LRRFIP1, SIRT3, PDGFRL, CSPG4, SCRG1, TNC, HMG20B, GLO1, ST18, TLE5, RAD51AP1, SDF4,
BCAT2, SPRY1, PLXND1, ANOS1, HACL2, CENPU, AKR1B1, SNX5, MEF2C, OLFML2A, LAMB3, CRTAC1, MGLL, RIN2, PECR, E2F2, BRD4, PLA1A, PLTP, ATN1, TNIP2, PMVK, GRIA2, IFNAR1, MZB1

Set: CHD9
chromodomain helicase DNA binding protein 9.  (NCBI Entrez Gene Database, 80205)
Link: https://ncbi.nlm.nih.gov/gene/80205
